Organism: Homo sapiens
Source: Enrichr library LINCS L1000 Chem Pert
Set type: genes differentially expressed after treatment with a drug or compound
Resource: https://clue.io/

Up-regulated or higher (98):
- ABHD6 (abhydrolase domain containing 6, acylglycerol lipase)
- ADAMTS7 (ADAM metallopeptidase with thrombospondin type 1 motif 7)
- ADGRE5 (adhesion G protein-coupled receptor E5)
- ADGRG1 (adhesion G protein-coupled receptor G1)
- ADH5 (alcohol dehydrogenase 5 (class III), chi polypeptide)
- AKIRIN2-AS1
- AKR1A1 (aldo-keto reductase family 1 member A1)
- ANK1 (ankyrin 1)
- APOE (apolipoprotein E)
- ARHGAP33 (Rho GTPase activating protein 33)
- ASRGL1 (asparaginase and isoaspartyl peptidase 1)
- ATP6V0A1 (ATPase H+ transporting V0 subunit a1)
- BSPRY (B-box and SPRY domain containing)
- C11orf71 (chromosome 11 open reading frame 71)
- C5 (complement C5)
- CACNB2 (calcium voltage-gated channel auxiliary subunit beta 2)
- CALU (calumenin)
- CCDC59 (coiled-coil domain containing 59)
- CCKBR (cholecystokinin B receptor)
- CCL17 (C-C motif chemokine ligand 17)
- CCR9 (C-C motif chemokine receptor 9)
- CD44 (CD44 molecule (IN blood group))
- CLDN15 (claudin 15)
- CNOT6 (CCR4-NOT transcription complex subunit 6)
- CORO1A (coronin 1A)
- CRIPT (CXXC repeat containing interactor of PDZ3 domain)
- CTBP2 (C-terminal binding protein 2)
- CYCS (cytochrome c, somatic)
- CYP51A1 (cytochrome P450 family 51 subfamily A member 1)
- DICER1 (dicer 1, ribonuclease III)
- DMWD (DM1 locus, WD repeat containing)
- DSN1 (DSN1 component of MIS12 kinetochore complex)
- DTNA (dystrobrevin alpha)
- EAF2 (ELL associated factor 2)
- EID1 (EP300 interacting inhibitor of differentiation 1)
- EPOR (erythropoietin receptor)
- FOXC2 (forkhead box C2)
- G6PC2 (glucose-6-phosphatase catalytic subunit 2)
- GFAP (glial fibrillary acidic protein)
- GINS2 (GINS complex subunit 2)
- GJB3 (gap junction protein beta 3)
- GPR22 (G protein-coupled receptor 22)
- HACL2 (2-hydroxyacyl-CoA lyase 2)
- HAVCR1 (hepatitis A virus cellular receptor 1)
- HEMK1 (HemK methyltransferase 1, mitochondrial release factors N(5)-glutamine)
- HLTF (helicase like transcription factor)
- HNF4G (hepatocyte nuclear factor 4 gamma)
- HNRNPF (heterogeneous nuclear ribonucleoprotein F)
- HSP90B1 (heat shock protein 90 beta family member 1)
- HSPH1 (heat shock protein family H (Hsp110) member 1)
- HUS1 (HUS1 checkpoint clamp component)
- IGF2R (insulin like growth factor 2 receptor)
- IGHM (immunoglobulin heavy constant mu)
- IMPG1 (interphotoreceptor matrix proteoglycan 1)
- IPPK (inositol-pentakisphosphate 2-kinase)
- ITCH (itchy E3 ubiquitin protein ligase)
- ITPR1 (inositol 1,4,5-trisphosphate receptor type 1)
- KDM4A (lysine demethylase 4A)
- KIF18B (kinesin family member 18B)
- KRT5 (keratin 5)
- LAP3 (leucine aminopeptidase 3)
- LINC00115 (long independently transcribed non-coding RNA 115)
- NHLRC2 (NHL repeat containing 2)
- NOX4 (NADPH oxidase 4)
- NOX5 (NADPH oxidase 5)
- NPBWR2 (neuropeptides B and W receptor 2)
- NPHS1 (NPHS1 adhesion molecule, nephrin)
- NPTN (neuroplastin)
- NQO2 (N-ribosyldihydronicotinamide:quinone dehydrogenase 2)
- NREP (neuronal regeneration related protein)
- NUDT7 (nudix hydrolase 7)
- PAGR1 (PAXIP1 associated glutamate rich protein 1)
- PATJ (PATJ crumbs cell polarity complex component)
- PHGDH (phosphoglycerate dehydrogenase)
- PMVK (phosphomevalonate kinase)
- POLR1HASP (POLR1H antisense, pseudogene)
- PPP1R7 (protein phosphatase 1 regulatory subunit 7)
- PRCP (prolylcarboxypeptidase)
- PRNP (prion protein (Kanno blood group))
- PRPSAP2 (phosphoribosyl pyrophosphate synthetase associated protein 2)
- PTK2B (protein tyrosine kinase 2 beta)
- RAP2A (RAP2A, member of RAS oncogene family)
- SCYL3 (SCY1 like pseudokinase 3)
- SLC27A3 (solute carrier family 27 member 3)
- TAF4 (TATA-box binding protein associated factor 4)
- TAPBPL (TAP binding protein like)
- TBC1D1 (TBC1 domain family member 1)
- TGM2 (transglutaminase 2)
- TMEM106C (transmembrane protein 106C)
- UTP14A (UTP14A small subunit processome component)
- WFDC8 (WAP four-disulfide core domain 8)
- ZNF586 (zinc finger protein 586)
- ZNF839 (zinc finger protein 839)
- ZNF84 (zinc finger protein 84)
- ZNF93 (zinc finger protein 93)
- ZNRF4 (zinc and ring finger 4)
- ZP2 (zona pellucida glycoprotein 2)
- ZRSR2 (zinc finger CCCH-type, RNA binding motif and serine/arginine rich 2)

Down-regulated or lower (55):
ACHE, ADCY2, ADGRB3, ADRB3, AKR1C1, ALOX5AP, ANGPT2, API5, APRT, AQP1, ARID3B, ARID5B, ASAP3, ASMT, ATP6V0C, ATXN10, ATXN7L1, BABAM2, BAX, BICD2, BMP1, CD209, CDC25B, CHD3, CLDN7,
CNDP2, COG7, COPB2, CPNE6, CREBBP, CRYZ, CSPG4, CYLD, DEPDC5, DOCK9, DYNLL1, EHD1, EIF1AX, FOXJ3, GDPD5, GP2, GPER1, MAPKBP1, NALF2, NPEPL1, PAX8, PRKAR1A, PRKAR1B, RAB11B, RAB11FIP2,
RAB21, RASGRF1, ZNF821, ZNF83, ZNHIT2

Gene list: CPC006 EFO27 6H-pifithrin- ?-10.0
